# dilated cardiomyopathy DOID-12930 human GSE42955 sample 678

Organism: Homo sapiens
Source: Enrichr library Disease Perturbations from GEO
Set type: genes differentially expressed in disease samples or models against controls
Resource: http://www.ncbi.nlm.nih.gov/geo/

Up-regulated or higher (297):
TSC22D3, PLIN4, BMAL1, SLPI, RNU5E-1, SNORD29, LOC389834, TTTY10, SFRP4, WASHC4, ZNF69, ANKRD36B, CREB5, CALR, SNORD114-3, RNU4-2, COL1A2, ANGPTL1, ZMAT1, ATPSCKMT, PDK4, OMD, GLRB, EGLN3, ARRDC3,
TMED5, INTS3, SNORA38B, MEOX2, SVEP1, CENPA, ZNF610, ZNF765, PDE8B, EXOC6B, H19, ZNF780B, PRELP, CHORDC1, SPOCK2, STAG3L5P-PVRIG2P-PILRB, SLC25A34, REPS2, SNORA80E, STAT4, RBM10, DYNLL1, TM6SF1, PLXNC1, ADGRG7,
HBA1, IL7R, NPPA, JAM2, CDHR3, HSPA1B, DSC1, NCBP1, ENAM, SYT11, LRRC37A4P, ZBTB16, CCDC80, SNORD45B, PAX8-AS1, SPON1, TAS2R4, ZNF468, TSPAN7, LPL, TMT1A, ZNF204P, MXRA5, TNNT1, POSTN,
MT1E, CNTNAP3, F5, SKP2, TMEM154, PSD3, HLA-DRB4, PDE3B, OMA1, CDR1, NDNF, DUSP10, MFAP5, COLQ, ANKRD36, GPCPD1, SNX29P2, FAM124B, LOC283788, RASSF4, RPS4Y1, LOXL2, RPP25L, CPM, RNF125,
PRKY, HNRNPH3, VTRNA1-1, DNAJB4, GABPB2, SNORA1, BAIAP2L1, PROM1, COL14A1, APOB, COQ5, EMC2, ITIH5, IGF1, DPY19L2, RSRP1, MT1H, GCNT1, SCN2B, RRN3P2, CPT1A, MYH11, LRRC37A3, TXLNGY, HYOU1,
MAMDC2, DPY19L2P2, FRZB, SLX4IP, CDK14, ZNF774, CYP2J2, HS3ST3B1, NAAA, HIBCH, MED17, ANKRD36C, GATM, ABCA9, VGLL3, SNORD14C, MME, PLOD1, COL1A1, GRAP, PAPSS2, TTLL7, SRSF7, SEPTIN11, P4HA2,
BTBD8, C6, ODC1, PPID, SNORD41, CYP27A1, P4HA1, IGFBP3, SCARNA10, HSPA5, SGCG, RBP4, GZMK, MT1G, ANO2, RPPH1, THBS4, JAK2, C21orf91, SNORD68, SNORD47, XIRP1, HMGN2, CHST9, ECM2,
TXNIP, TMEM254, ARFGEF3, ABI3BP, PCDH7, SULT1A2, H4C15, C1QTNF9, DDX3Y, SERPINE2, ZC2HC1A, H4C14, LINC01356, GPAM, LRP5, OR51E1, MGC70870, TIMP4, LUM, KCNAB1, ZNF844, ZDHHC2, KAT2A, TTTY14, CLSTN2,
UCHL1, CRY1, ZNF493, SMOC2, ANTXR1, COL5A2, PSPH, DACH1, BRCA1, DLEU2, SORBS2, ARHGDIB, PDLIM3, NPPB, SNX25, OGN, TBCK, EVI2B, CYB5R1, SH3BGRL2, PREX2, C5orf63, STK38, COX10, LRRC17,
DPT, HMGB2, PLIN1, KDM5D, STK17A, CKS2, PTN, CILP, SCARNA9, CD3E, GPIHBP1, TP53INP2, MLYCD, SNORD58A, TTC14, IL2RG, EIF1AY, DDX17, MAPT, SNORD5, RGS4, MIR646HG, LMO3, NAPEPLD, LRRC37B,
ZNF160, THAP6, ANGPTL4, ADM, EFL1P1, ST8SIA6, XPO1, MT1JP, LOC100130876, GRK3, LIAT1, GAS5, FMOD, PRKD1, LYRM7, MT1F, FABP5P3, ADIPOQ, TNFRSF12A, BDNF, FHL5, HSPA1A, SRPRB, LINC00665, FABP4,
BTNL9, UTY, LINC02880, HBB, ZNF83, TMEM71, RNU4-1, COL3A1, AP3M2, DNAJA4, SNORA62, HSP90AB1, USP9Y, CCL5, TNC, FSTL3, HSPH1, LIPE, SLC25A20, SRPX2, HSP90B1, TCIM

Down-regulated or lower (303):
AASS, ABAT, ABCB1, ABCG1, ACKR1, ACKR4, ADAMTS1, ADAMTS4, ADCY5, ADGRD1, ADH1A, ADPRH, ADRA1A, AMER1, AOPEP, APEX1, APOBEC2, APOL1, APOL4, APOL6, ART3, ASB11, ASB12, ASB14, ASB15,
ATF4, ATP1B3, ATRNL1, B3GALT2, B4GALNT3, B4GALT6, BCL3, BHLHE40, BTG2, C11orf96, C1QC, C1R, C3, CA14, CACNB2, CADM2, CADPS2, CALCRL, CASQ1, CCDC69, CCL2, CCL8, CD109, CD14, CD68,
CDCA7L, CDH13, CDNF, CEBPD, CEMIP2, CHGB, CHRM2, CIART, CILK1, CIRBP, CKAP2, CLGN, CLIC2, COLEC10, COQ10A, CPNE4, CRLS1, CSF1, CTDSPL, CTNND2, CXCL10, CXCL11, CYB5A, CYBB, CYGB,
CYP1B1, CYSLTR2, DEDD, DOK5, DRAM1, E2F8, EDIL3, EEIG2, ELOVL2, ELOVL7, EMP3, EPHA4, ERAP2, ERBB2, ETS2, ETV6, F13A1, FADS1, FADS2, FAM229B, FBXO32, FBXW7, FCER1G, FCGR1CP, FCGR2A,
FCN3, FERMT3, FGF18, FGFBP2, FHIP1A, FLJ30064, FOS, FOSL2, G0S2, GABRE, GALNT17, GBP2, GBP3, GBP4, GCNT2, GFPT2, GJA5, GNA12, GPD1L, GPNMB, GPR4, GPR63, GPX3, GRPEL2, GSTM4,
GSTT2B, GUCA1C, H2AZ1, HEY2, HGF, HRH2, ICAM1, IDO1, IFI16, IFI30, IFI44L, IFIT3, IGSF6, IL20RA, IL6, ILRUN, IRF1, IRX3, ISYNA1, ITGB3, JPH1, JUNB, KBTBD12, KCNE4, KCNJ5,
KCNK1, KIAA0040, KLHL41, KREMEN1, KY, L3MBTL4, LAPTM5, LBH, LCLAT1, LDAF1, LIPH, LNPK, LOC284581, LPCAT4, LRRC10, LSAMP, LYRM1, LYVE1, MAEL, MAN1C1, MAP1A, MARCHF3, MID1IP1, MIR133A1, MIR21,
MIR29C, MIR570HG, MLLT11, MMRN2, MOG, MPC2, MSR1, MYH6, MYL4, MYLK4, NEB, NFKBIA, NFKBIZ, NIPA2, NLGN1, NMNAT2, NQO2, NR1D2, NR4A1, NR4A2, NR4A3, NRIP1, NT5DC2, NUDT9P1, OSMR,
PAK1, PARP9, PDP1, PEBP4, PER3, PFKFB2, PHACTR1, PHTF2, PIM1, PITPNM2, PLA1A, PLA2G2A, PLEKHA7, PLEKHF1, PLPP7, POF1B, PPM1K, PPP1R1C, PRICKLE1, PSMB5, PSMB9, PSME2, PTDSS1, PTP4A3, PYGM,
RAB29, RARRES1, RASA4, RBM3, RBMY2EP, RDH10, RELN, RHOJ, RIPK2, RPS6KA2, RRAD, RWDD2B, SEC61A1, SECTM1, SELE, SELENOM, SELP, SEMA3A, SEMA5A, SERPINA3, SH3RF2, SHISA4, SLC19A2, SLC1A4, SLC25A12,
SLC41A1, SLC6A6, SLCO2A1, SLCO5A1, SMCO1, SMCO4, SMIM19, SMYD4, SNORD3D, SNORD42B, SNRPB, SORCS1, SPOCK1, SPPL2A, SREBF1, SSX2IP, STAT3, STC1, STRADB, SUSD4, SV2B, TAP1, TAP2, TBX5, TCEA3,
TGFBR2, TGFBR3, THBS1, TLR3, TLR4, TM4SF18, TMEM176A, TMEM245, TMEM38A, TNFAIP6, TNFSF10, TRAPPC3, TRDN, TRIM8, TSPYL2, UBE2J1, UBE2M, VAT1L, VCAM1, VEGFD, WARS1, ZC3H12C, ZFP36, ZFX, ZMAT4,
ZNF189, ZNF331, ZNF711

Study: GSE42955
